Organism: Homo sapiens
Source: Harmonizome dataset LINCS L1000 CMAP CRISPR Knockout Consensus Signatures
Set type: gene perturbation
Association: gene-gene associations by differential expression of gene A following perturbation of gene B
Measurement: gene expression by L1000 assay

Increased expression (250):
IFI6, IFI27, XIC, ISG15, IFI44L, MX1, MET, PLAAT3, LGALS3BP, ATF3, CX3CR1, IFIT1, TRIM22, S100A11, STC2, CA12, GOLGA8A, PKD1P1, MVP, S100A10, PTHLH, HMOX1, CRYAB, SQSTM1, GPRC5A,
CHAC1, CDKN1A, PNMA2, PPP1R15A, AREG, NPIPA1, MMP1, IFIT3, SLC7A11, IKBKE, IRF7, HSPA5, DKK1, FNDC3B, OAS1, TNFSF10, ZMAT3, CST1, NOTCH2NLA, FCGBP, TIMM22, HERC6, UCHL1, GDF15, FOSB,
TUBB2B, SPATA20, PTPRE, ALOX5AP, IFRD1, IER5, NEDD9, MYOF, NAV2, UBE2L6, RBM34, LAMP3, NRCAM, DDX21, HTRA1, HEY1, TFPI2, FTH1, HBEGF, PMP2, CRK, CXCL8, HSPB8, RELB, ABCC3,
RCAN1, DUSP6, INHBB, ZNF160, GOLGA8H, CNTN1, TARBP1, FGF1, CEBPB, HSPA1A, IFI44, SOX4, XAF1, CTSD, LY6E, RGCC, OAS2, ID2, CTSA, GRN, ASS1, SLC16A4, RFTN1, DNAJA1, IFITM1,
SGK1, DNAJC2, RAB11FIP1, PEG10, ZNF721, LIMCH1, USP47, OAS3, TNFRSF10B, POSTN, FXYD5, CHD7, IRS2, AUTS2, MCM2, COL6A3, SLC7A5, STAT1, SMC1A, SYT17, TAOK3, BST2, AMOTL2, ZFAND5, SEMA5A,
LCP1, RNASET2, GABARAPL1, APOL2, PFKFB3, PGGHG, ANXA1, KLF6, PHLDA1, NPIPB3, SRPX2, PLAAT4, FN1, ASCL1, LBH, PUF60, BCL3, TOMM20, KPNB1, GAREM1, QSOX1, CEACAM6, GADD45A, DUSP4, OLFML2A,
AHCYL2, ZIC1, ZFP36, COL1A2, TNFAIP3, BRD2, SAT1, ARHGDIB, GATAD1, BMP7, DDX3X, CCND3, RCBTB2, ZNF281, NDRG4, RASSF2, ABLIM1, LRP4, DDX5, PLAUR, GLDC, EZR, WSB1, SCD5, SLC3A2,
LGALS3, PRSS23, PARP12, DNAJB2, PLK2, FBXW12, ABHD4, LEF1, DHRS2, IGF2R, BMP2, VEGFA, PTN, CAPN3, PTCH1, RGS1, PMAIP1, HOMER1, RHBDF1, ITGA3, HGF, TNFRSF12A, POLG2, NKX2-1, CTSH,
CXCL2, MAST4, IRF9, SPINK1, DDIT3, GALNT2, COLGALT2, ATP1A2, MPPED2, CD55, CD81, TRIP6, E2F2, MYH9, EIF4G2, PHIP, HLA-B, HNRNPH1, MIR22HG, FHL2, CYP24A1, MYC, SOX9, ATP9A, IGF1R,
LIF, EIF2S3, EIF6, GSDME, SYBU, CTSB, MAFF, FGF9, SLC6A1, MID1, CHI3L2, SP100, DOCK9, NEAT1, CDH2, SETD5, TCF7, TENT5A, RIN2, TESC, LAT2, DTNA, STX16, CAPRIN2, CUX1

Decreased expression (249):
MAP7 RPS4Y1 CDCA4 ENPP2 PDE2A CCNB2 RPA3 POLE2 DLGAP5 KDM5D CPVL HBB PRKACB DCK RPS5 IDH2 MAD2L1 SFRP1 SELENOP CLGN SNCA SUB1 CASP10 SDC2 TMSB15A
EIF1AY COMMD8 PXMP2 BIRC5 CXCL12 TSPAN4 OIP5 HADHA CRIP2 CD40 TXNDC9 PRIM1 COQ8A CKS1B PBX1 TFPI PRDX2 AKAP7 RFC5 GAPDH FGF13 SIVA1 ARNT2 CLIC2 TFF1
NDN AURKB PDLIM3 KIF20A ITGB3BP CETN2 RAD51AP1 PAK1 WDR7 JCHAIN HOXB2 ADAMDEC1 INSIG1 CLEC10A RNASEH2A NMU FZD6 CYBRD1 REG3A DES SST RAP1GAP2 NUDT1 AKR1C3 SLC6A8
PLN MDFIC CDC42EP3 SLC44A4 IMPA2 TMEM106C DPM3 GCHFR VRK1 GAS1 CCL19 CPB1 PCK1 CCNA2 GALNT3 PLA2G2A ANPEP NUSAP1 FCER1A SPC25 LYZ SSBP2 DCXR ABHD10 FGFR3
TMEM165 CHRDL1 CXCL11 GARS1 ACP3 CEP15 HCRT RLIG1 ELOVL6 PLEKHF2 EAF2 BNIP3 CALD1 GREM1 TMEM158 KIF15 DUT AKR7A2 HOXC6 NR2F2 H2AC25 GINS2 DHCR7 NTS MS4A6A
PBK RNF144A ADH1C ADH1B VCAM1 CDC20 NDC80 CENPU GNAO1 BCL11A SORBS2 CDC25C SOCS5 NEK2 GCH1 HLA-DPA1 INPP5A CHGA FABP6 PARPBP RTN1 CXCL9 CIAO3 CHEK2 SERPINE2
CDK1 PDGFC MCM6 PART1 NPY CD36 SKIC8 MANSC1 NIF3L1 VBP1 MYCN STOML2 COPS4 CDCA3 ITGAE PCSK1 IL13RA2 TPSAB1 DNASE1L3 STEAP1 CDKN3 CPE MAMLD1 KYNU UGP2
GUCY1A1 HMMR TK1 MCOLN1 CRYM PRC1 GSTM3 DSE FANCI ATF1 KIF11 PSMA2 TMEM14B E2F8 TSPAN6 PPA2 CYP1B1 THYN1 SLC35A3 FRZB PEX3 DPYD CTNNAL1 RUVBL1 GULP1
TMEM126B HEBP2 NAAA TMEM187 SEPTIN10 ANO10 ST6GALNAC5 THAP12 TSPYL4 FGL2 KANK2 FASN NCAPD3 HPF1 MEIS1 THAP11 CNOT8 MCUB PRDX4 VPS72 SLC5A6 MED28 TSPAN13 LBR SPART
NR2F1 LIPT1 TTK IDO1 IGF2BP3 DEK GUCY1B1 TMEM38B PPP4C ORC1 TNFSF13B MDH1 PPP1CB SLC27A2 RRM2 BUB1 OLFM4 TMT1A LEPR OXCT1 LDAH TRIP13 GSTO1 ISL1

Gene list: IL1RN
interleukin 1 receptor antagonist. The protein encoded by this gene is a member of the interleukin 1 cytokine family. This protein inhibits the activities of interleukin 1, alpha (IL1A) and interleukin 1, beta (IL1B), and modulates a variety of interleukin 1 related immune and inflammatory responses. This gene and five other closely related cytokine genes form a gene cluster spanning approximately 400 kb on chromosome 2. A polymorphism of this gene is reported to be associated with increased risk of osteoporotic fractures and gastric cancer. Four alternatively spliced transcript variants encoding distinct isoforms have been reported. [provided by RefSeq, Jul 2008] (NCBI Entrez Gene Database, 3557)
Link: https://ncbi.nlm.nih.gov/gene/3557
